# bcor 22012066 cn aml lof human gpl570 gds4280

Organism: Homo sapiens
Source: Enrichr library TF-LOF Expression from GEO
Set type: genes differentially expressed after knockdown, knockout, mutation or overexpression of the named gene
Resource: http://www.ncbi.nlm.nih.gov/geo/

Up-regulated or higher (365):
214388_AT, 214854_AT, 215327_AT, 216406_AT, 230512_X_AT, 234784_AT, 236810_AT, 237213_AT, 240849_AT, AA551114, AA618295, ABR, ACACA, ACADS, ACOT11, ACVR1, ADAMTS4, ADAT3, ADPRHL1, AF085843, AF143875, AF271776, AF333077, AF339813, AGAP3,
AHCYL2, AI027959, AI075039, AI078554, AI209094, AI703052, AI799028, AI870634, AIRE, AJAP1, AK024938, AK055438, AK057275, AK094336, AK5, AL138198, AL832512, AL832802, ALB, AMBRA1, ANAPC11, ARHGAP21, ARHGEF2, ARID1B, ARL10,
ARVCF, ASB3, ASIC1, ATF7, ATN1, ATOH1, AU147754, AV691356, AW206099, AW274301, AW452031, AW974076, B3GNT1, BAIAP2, BBX, BC008613, BC015849, BC033332, BC038533, BC038790, BC043229, BC043385, BCAT1, BCL2L2, BCORL1,
BE045661, BE894306, BEND4, BF437720, BF512863, BMP4, BMPR2, BOLL, BQ009051, C14orf180, C16orf86, C1orf21, CALR3, CAMK2A, CBFA2T2, CC2D1A, CCDC85B, CCDC88A, CCNE1, CD151, CD248, CD99, CDC42EP1, CDH6, CDIP1,
CDPF1, CEP57L1, CFC1B, CHRDL2, CHRM3, CIB4, CLBA1, CLCN5, CLCNKB, CLECL1, CLIP3, CMTM4, CNST, COBLL1, COG1, COL11A2, COL16A1, COL1A1, COL6A1, COMT, COPB2, COX6B1, CRIM1, CRISP1, CRYGA,
CSF2, CSH1, CSKMT, CUL7, CUX1, CYFIP1, CYP26A1, DGKE, DLGAP3, DLL3, DLX1, DNAH1, DNAL1, DOK4, DRD2, DUSP18, ECI1, EHD2, EML5, EP400, EPHA3, EPM2A, ERVH48-1, ESAM, ESR1,
ESRRG, ESYT3, EVC2, EXD3, EYA2, FAM174B, FBXO42, FDCSP, FGD2, FLJ25917, FLJ38668, FOLH1B, FOXP4, GALK1, GEMIN8, GFER, GFOD3P, GIPC3, GNA11, GOLGA3, GPRC5B, GRID1, GRIK3, GSTZ1, H92979,
HDGFL3, HIC1, HMGCS2, HOXA10, HOXD10, HOXD9, HRH3, IER5L, IGF1R, IL17RE, INF2, INSL6, ISM1, ITFG2, ITGA11, KCNE4, KCNG2, KIAA1755, KIF6, KIFC3, KLHDC4, KLHL22, KRT3, KXD1, LARGE1,
LINC00908, LINC01545, LLPH, LMF1, LMNTD2, LMO1, LMO4, LOC100130417, LOC100271832, LOC100287558, LOC100288911, LOC100293559, LOC100505835, LOC100505971, LOC100506057, LOC100507173, LOC100507254, LOC100507419, LOC100507511, LOC100509814, LOC257396, LOC283475, LOC283508, LOC283682, LOC284630,
LOC388942, LOC390705, LOC400568, LOC728705, LYPD1, LYPD6B, LYRM2, MAML3, MAP2, MAP3K12, MAPK11, MCHR1, MELTF, METAP1D, METTL26, MMP17, MT4, MTAP, NAV1, NDUFAF8, NHSL3, NKX1-1, NOL3, NPDC1, NPTX1,
NTF4, NUDT18, OBSCN-AS1, OBSL1, OGFOD3, OR14J1, OVOL1, P3H3, PALM2AKAP2, PAX8, PDLIM5, PELP1, PEX26, PIGM, PPFIA2, PPP2R1B, PRAMEF10, PROM2, PSMF1, PTGIR, PTPA, PTPRM, PVR, PWRN1, PXDN,
R45446, RASSF8, RGS3, RHOBTB3, RIBC1, ROM1, RTN2, RUNX1T1, S73205, SBF1, SCAMP4, SCD5, SEL1L3, SH3GL1P2, SHBG, SHPK, SIK2, SLC12A4, SLC16A1, SLC16A11, SLC17A9, SLC22A7, SLC25A29, SLC25A41, SLC26A1,
SLC30A1, SLC35E2A, SLC38A10, SLC5A8, SORBS3, SPATA17, SPATS2, SPRR3, SPRY4-IT1, SRCAP, T91323, TAF1, TAF6L, TAF8, TAS1R2, TBL1XR1, TBX2, TCOF1, TECR, TGFB3, TGIF2LY, TH, TIGD3, TIGD4, TINCR,
TLCD3A, TMEM121, TMEM239, TMEM255B, TMEM94, TMUB1, TNS3, TPGS1, TRIM2, TRIM3, TRIM43B, TRMT1, TSBP1, TSPAN33, TTC39C, TUBG2, UBE2DNL, UBE3A, UCMA, URM1, USP13, UST, VWA1, VWA3B, W87781,
WWC2, X81637, XKRX, ZAN, ZBTB40, ZHX2, ZMYND10, ZMYND11, ZNF343, ZNF395, ZNF496, ZNF703, ZNF740, ZNF81, ZSCAN10

Down-regulated or lower (164):
MTF2, TMEM144, DLEU2, LOC441124, YAP1, ACVRL1, FBN1, SLC45A4, AW291485, MMP8, LCN2, LOC100216546, DDIAS, RGS12, NME8, U2SURP, RBM48, PPP1R12B, TRAPPC4, YTHDC1, 243646_AT, AI681581, PPP1R2, FAM209B, R36546,
ADCY10P1, CERS3, ATAD2, FAM201A, C1D, ORM2, SUB1, BE672858, R98978, 236974_AT, XYLB, 1552829_AT, REM2, DDX25, MARCHF7, PSPC1, DTYMK, SLC26A7, CFHR1, KHDRBS1, AI820961, LOC285957, CLRN1, LOC730961, CORIN,
LMBRD2, ESCO1, BE148571, AFF4, AW276866, USP53, OR2A9P, CDK17, LOC731852, U79293, IVNS1ABP, MASTL, CDH26, ATG5, SIGLEC6, EP300, PDE12, ROPN1L, SPRY3, BC043411, PPP4R3A, C3orf85, DAPK2, BC020909, UBE2Z,
POLR3G, SEL1L, CYP3A5, NT5DC4, AA401733, AZI2, LDB3, GGT1, DCLK1, TANC2, TIMM17A, PRDM2, CEP97, KIFBP, TBC1D22B, CCNJL, BLTP1, AU158643, ARID3B, SYNE1, CCDC88B, USP10, CHUK, HP1BP3, AW301766,
FRRS1, ZNF142, FAM76B, KNL1, CDO1, KIDINS220, C14069, TET2, VSIG10L, GABRB2, TMEM47, BF060696, KIF1B, WDR47, BG502771, TNK2, RAPGEF6, LINC00276, BC037980, FRS2, WHAMMP2, ITIH4, AL833553, IL1RN, KCNK7,
TRMT6, GRHL1, RNF141, CACNG3, ZDHHC14, AU158573, SEC22C, ORM1, BF062164, AW014249, SAR1A, ZNF324, 1557705_A_AT, AI939541, CHI3L1, AK090649, FBXO3, TAGAP, S100B, C14ORF91, CDC23, AL117603, YIPF5, 1553398_AT, DEPDC5,
EBF2, LINC01000, TANK, S100A12, GAD2, FBXO8, BC043257, MUSTN1, ARHGAP33, NGRN, TEX9, PTPN7, XCL2, FLJ35700

Study: GDS4280
